Organism: Homo sapiens
Source: Enrichr library RNAseq Automatic GEO Signatures Human
Set type: genes differentially expressed between conditions of a GEO RNA-seq study

Up-regulated or higher (250):
A2M, ABI3, AC255361.1, ACE, ACOT9, ADAM15, ADAMTS4, ADAMTS9, AF011889.5, AFAP1L1, AHR, ANXA1, ANXA2, ARHGAP18, ARHGAP27, ARHGAP29, ARHGAP31, ARHGDIA, ARHGEF15, ARHGEF3, ASAP2, ATG4A, BCAP29, BCL6B, BMP2K,
CA2, CALCRL, CAPN2, CARD8, CCDC50, CD276, CD55, CD93, CD99, CDH11, CDH13, CDH5, CDKN1A, CDYL2, CFLAR, CHST3, CMTM3, COL21A1, COL4A1, COLEC12, COLGALT1, CORO7, CPM, CPNE2, CPNE8,
CPXM1, CPXM2, CRIM1, CSGALNACT1, CSRP1, CTSB, DAB2, DCBLD1, DEGS1, DGKD, DIPK2B, DLC1, DOCK4, DOCK6, DUSP6, DYSF, ECSCR, EFCAB14, EFNB2, EGFL7, EGLN1, EHD4, ELOVL1, EMP1, ENC1,
ENDOD1, EOGT, ESAM, ETS1, ETS2, EXOC3L1, FAM124B, FAM171A1, FHOD1, FKBP9, FLT1, FLT4, FMNL3, FRMD4A, FURIN, FZD4, GIT2, GNG11, GRK5, GRN, GYPC, HEY1, HHEX, HLA-E, HOPX,
IDS, IGFBP3, IGFBP4, IKBIP, IL6ST, ITGA1, ITGA2, ITGA5, ITGAV, ITGB1, ITPRID2, ITPRIPL2, JAK1, JCAD, JUN, KALRN, KCNN3, KCTD20, KDR, KLF3, KLF6, KLHL5, LBH, LGALS1, LGALS8,
LIMS1, LIMS4, LRCH1, LRP10, LRRC4, LRRC8C, LTBP2, MAGED2, MAML3, MAP2K1, MAP7D1, MAST4, MCAM, MECOM, MEF2A, MGST2, MMP14, MMRN2, MSRB3, MTSS1, MYADM, MYLK, NBPF15, NDRG1, NHERF2,
NIBAN2, NID1, NID2, NOS3, NRP1, PAM, PARVA, PCDH12, PDE4B, PDE8A, PEA15, PECAM1, PHC2, PKIG, PLAU, PLEKHG1, PLK2, PLXNA2, PLXND1, PMP22, PPFIBP1, PPP1R18, PREX1, PRKCH, PRNP,
PROS1, PRSS23, PTP4A3, PTPRB, RALB, RALGDS, RAPGEF2, RASGRP3, RASIP1, RASSF2, RGL1, RGL2, RGS3, RGS5, RHOB, RHOC, S100A10, S100A11, S1PR1, SEC14L1, SFXN3, SH2D3C, SH3BP5, SHE, SHROOM4,
SIPA1L2, SLFN5, SMAGP, SMTN, SNX14, SP6, SPARC, ST3GAL1, STK10, SULF2, SUSD6, SVIL, TACC1, TANC1, TBC1D9, TBX3, TFPI, TGFB1I1, TGFBI, TGFBR2, THBD, THSD1, TIMP1, TIMP3, TIPE1,
TMOD2, TNFAIP1, TNFAIP2, TNFRSF10D, TNFRSF11A, TNS2, TRIB3, TRIM47, TRPV2, TSPAN13, TSPAN15, TUBB6, UBE2J1, UNC5B, VAMP3, VAV3, VIM, VPS37B, WLS, WWTR1, ZDHHC21, ZEB2, ZFYVE16, ZNF710, ZSWIM8

Down-regulated or lower (250):
AASS, ADCY2, AHCY, AIF1L, AK4, ALDH1B1, ALDH6A1, ALPL, ANKS6, ANOS1, AP1M2, ARHGEF19, ARHGEF25, ASNS, ASS1, B3GALT1, B3GNT7, B4GALT4, BEND3, BNC2, BUB1, BUB1B, C13orf42, CA11, CADPS2,
CALB1, CARD11, CBS, CBX2, CCDC169, CCNB1IP1, CD200, CD24, CDC25A, CDC7, CDCA7L, CEBPZ, CENPH, CENPV, CHST4, CLDN6, CLU, CNMD, COA7, COL26A1, COL9A3, CRIPTO, CTSV, CXADR, DBNDD1,
DCLK1, DDR1, DEK, DLG3, DMKN, DNA2, DNMT3B, DPPA4, DPYSL3, DTL, DTX3, EARS2, EIF4B, ENAH, ENO2, EPCAM, EPHA1, ERBB2, ERVMER34-1, ETV1, FAM131B, FGF2, FGFR2, FGFR4, FHIP1A,
FST, FZD5, FZD7, GABRB3, GAL, GALNT17, GFPT2, GLB1L3, GLDC, GLI1, GPM6B, GPR176, GRK3, GRPR, GRTP1, GYG2, H2BC5, H2BC6, HELLS, HK2, HLTF, HMGA1, HMGB3, HSPD1, IFITM1,
IGF2BP3, IMPA2, IMPDH2, IPO5, IRX2, JADE1, JAKMIP2, JARID2, KCND2, KLHL23, KNOP1, L1TD1, LARGE2, LGALS3BP, LIN28B, LITAF, LPCAT1, LRAT, LRIG1, LRRK1, LRRN1, LSR, MAD2L2, MAL2, MAP7,
MAPK8IP1, MCM3, MCM4, MFGE8, MGME1, MGST1, MID1IP1, MIS18BP1, MRPL42, MRS2, MSH6, MTA3, MTHFD1, MTHFD2, MYCN, NAP1L1, NASP, NELL2, NLN, NR6A1, OLFM1, OLFML3, ORC1, PAICS, PAIP2B,
PAK1, PAQR5, PARP1, PATJ, PAWR, PBX1, PDPN, PDZD4, PGBD5, PGM1, PHC1, PHC1P1, PHGDH, PIF1, PIM2, PIPOX, PLEKHG6, PLP1, PMAIP1, PMEL, POLR3G, POU5F1, PPAT, PPP1R3B, PPP2R2B,
PRDM14, PRIM1, PSAT1, PSIP1, PTBP2, PTMA, PTPRS, PYCR1, QPRT, RABGAP1L, RAP1GAP2, RCOR2, RHBDL3, RND2, RP11-10O17.1, RP5-1187M17.10, RPL12, RRAS2, SALL2, SAMHD1, SCG5, SCGB3A2, SCNN1A, SEPHS1, SERBP1,
SET, SFRP2, SINHCAF, SLC16A1, SLC7A3, SMO, SNRPN, SOX2, STK26, SYT6, TC2N, TEF, TENT5B, TERF1, TFDP2, TGIF2, TMEM132B, TMEM132D, TMEM47, TMEM64, TNFRSF8, TRIM24, TRIM71, TSPAN33, TSSC2,
TTYH1, TUB, TXLNG, UGP2, UGT8, UNG, USO1, USP44, UST, VAT1L, WDHD1, ZFP42, ZIC2, ZIC3, ZNF121, ZNF219, ZNF398, ZNF525, ZNF589, ZNF721, ZNF724, ZNF788P, ZNF850, ZNF90, ZSCAN10

Gene set: Laminin-Guided Highly Efficient Commitment GSE85782 3
Study: GSE85782
